Silenced gene: AVPI1
Species: Homo sapiens
Database: CM4AI KOLF21J CRISPRi Gene Perturbation Atlas, Harmonizome

Up-regulated genes (280):
SMPD3, TEX13C, PRTN3, KIF16B, ENPP6, ADRA1A, CIMIP5, NIPAL4, RABIF, CCDC137, WASHC3, CNGB3, ITGA11, DNAH2, COL4A4, ABCD3, PCDHB13, NUAK2, STRN3, CALCR, BMP6, TGM7, PTGS2, DIRAS2, AOC2,
NYAP2, DAW1, DMRTC1, LOC124906010, GPR149, KL, CMYA5, NR4A3, PCDHB11, CCN6, TNFRSF19, RBBP7, IL32, TMEM179, HAS1, CPA2, SLC17A6, CX3CR1, MDGA2, EPHA10, TSPAN1, ITPRID1, TENM4, LYST, LILRB3,
POLG, IL11RA, EMC10, LRRC53, MMP10, CSNK2A3, BCL2L15, CFAP299, CTXN2, GPR83, GBX2, SQOR, CD53, NUTM2D, RPL3L, RFPL2, CHRNA10, CYP27B1, C2CD4D, LYRM1, CFAP61, PDF, INO80D, BACH1, TUSC3,
DMRT1, DRD3, TMEM31, SFRP5, HS3ST5, PIK3R3, RPRML, SLC37A2, RRH, FAM167A, SLC13A2, CHRNA3, FBXO39, SERPINB5, DNAAF5, CHD7, SERPINA5, PCDHAC2, LRRC63, SBK3, SRPK3, SIRPB1, NPIPA2, NFAM1, RAB41,
LGALS12, RSPH10B, PADI3, VCX3A, DEFB124, TRIM74, HABP2, CHCT1, LENEP, ACE2, C17orf107, COL5A3, DYNAP, SLITRK3, TNIP1, SLC22A24, PF4V1, SPDYE6, ANKFY1, ZNF346, NEUROD2, ACVRL1, MAG, PTH2, MYH7B,
CD177, ADAM20, CD8B, APEX1, SULT1A4, OR9Q1, MNX1, MEI1, FABP9, OR5V1, ZNF683, DNAJC18, BNIPL, EPHA5, TBX10, KHDC1L, ANGPTL8, AHSG, ZHX2, ATG4B, CYP27C1, EBF2, CRIP1, SERPINC1, XPO1,
GPR21, WDR36, HRH4, KRTAP13-4, CSPG5, C1QTNF12, MYT1, MYH15, SERTAD4, TSPAN8, STAT5B, LRRC52, DNM1L, CACNA2D4, FAM186A, GDF9, ZDHHC21, OR6B1, MSANTD7, MS4A4A, PDYN, MYADML2, CEMP1, MS4A14, GPR12,
ZNF322, ACKR2, ERFE, SSTR5, ARHGEF15, LORICRIN, CD48, DCAF12L2, SNAI1, TRIM25, HES4, PRKD3, SNU13, TMIGD2, BOD1L1, EFCAB12, SLC26A9, TVP23A, PRRT1, RAG2, CENATAC, ABHD13, IQSEC2, DMP1, KIAA1217,
LY6L, CHRND, SLC6A19, ELF5, PCDHA3, BIVM, VAV3, DMRT2, TNFRSF18, PLP2, PUS7L, HDAC7, LMOD2, GNG3, PLEK2, SENP3, EXD1, XK, GATAD2B, NR1I3, AQP3, INTS2, KLHL10, ZNF572, ESPNL,
STRIT1, INSYN2B, ARV1, ALAS2, GYG2, OTOA, PPP1R27, LMNTD2, AGT, RSPH1, TRIML2, NUDT3, GRAMD1B, RNF144B, HRG, VWA5B2, FAM237B, S100G, DYNLT1, TMPRSS4, LAGE3, SERINC4, ANKEF1, ZNF396, GRIPAP1,
PROM1, TMPRSS7, COX7A1, NHLRC4, CHIT1, GPR85, LAIR1, ERICH6, RTL8B, CYP4B1, EEF1AKMT4, CARD9, GCN1, DRC5, MSANTD1, LGALS14, VAV1, IHO1, OR52N5, MLN, ABCG8, ALKBH6, CSMD3, CLC, IGFL3,
TMPRSS6, TIMM21, SIRPD, CRIP2, VSTM1
